# GSE183606 1 V 0 RUTAECARPINE HUMAN

Organism: Homo sapiens
Source: Enrichr library RummaGEO DrugPerturbations 2025
Set type: genes differentially expressed after treatment with a drug or compound
Resource: https://rummageo.com/

Up-regulated or higher (563):
D2HGDH, ABLIM3, SIAH1, ARAP3, CEBPG, GSDME, GCNA, BEX2, GCC1, DIRAS2, VWCE, PLA2G6, NLRP3, CXCL2, GPR68, GDF9, RIPK4, FAM3B, FAM217A, STOX2, HCN1, ULBP1, CADM1, RIPK2, IL1RN,
SLC37A2, ERN1, CDC42EP2, NXF1, ARSG, GRPEL2, TANK, AHRR, SUPT3H, GATA3, SMG8, DUSP4, IRF2BPL, GNG11, BEX4, ST3GAL1, NFE2L2, MAP1LC3B, RHBDD1, ABCA10, TFPI2, HSPA9, RAB22A, PNLIPRP3, GPR84,
TRIM25, KLF9, CD93, WARS1, IL4, SSH1, IL36B, SERP1, GOLPH3L, GALNT9, ELL, RASA3, ULK1, DLX2, EGR1, FGFBP2, DHX38, ACSL1, CLMN, PPP1R15A, RNF185, KRT79, MAFG, TNFSF9, HAS2,
SUPV3L1, RNF13, TCIM, AKNA, FIBIN, PSG8, ETV5, RTL6, HYOU1, NLRP12, LYRM2, GFPT2, TMEM41B, MAP3K8, DNAJB6, TCEA1, NRG1, CD38, OTUD1, H1-0, IL1A, ARFGAP3, CSF3, HCAR3, SACK1B,
CTSS, TMEM88, HOXC9, TMEM138, CYTH4, MUC2, ERV3-1, EHF, IL36RN, ANKRD11, RDH11, XKR9, SRGAP2, CFAP65, PRPF3, GTPBP4, KLC1, MAF, EML1, C9orf72, CORO2B, VPS26C, GMEB2, MLYCD, CCDC91,
GAGE2E, SLC2A3, ZIC2, SLC45A4, NFE2L1, DRC8, TSLP, IL24, CASKIN1, FOS, OR5B21, PCDH1, MACO1, IGFBP3, SH2B3, TGDS, CMAS, KRT23, RMC1, REC114, SNX9, ZHX1-C8orf76, GCLM, SCNN1D, CHRNA9,
IRS2, CAMTA2, ZFYVE1, SYT5, JARID2, TAF13, ASB1, ATOSB, LYPLA1, FGF13, SECTM1, PKMYT1, FCRLA, TSC22D1, EGR2, HOXB9, ATP6V0D2, ZSCAN32, MFNG, PHLDA1, IER3, EFCAB9, STRA6, SLC7A5, ACOT9,
GLDN, LRIF1, SLC38A1, ADM2, CARD10, SMN2, SLC4A1AP, AOC2, RIPOR3, SLC22A15, TIGD2, GRIPAP1, TMEM38B, HHLA2, RFTN1, ICAM5, TFAP2C, COL22A1, SFRP2, BDKRB2, ECD, SHISAL2A, DHRS3, SH3KBP1, PTCHD1,
ZSCAN5B, FOSB, ADRA2A, MEF2D, SLC1A4, CAB39, IGFBP1, COQ10B, TNFRSF10B, MBD1, KRT17, CD163L1, PPEF1, PLEKHA3, DNAAF11, KDM5C, ANKRD1, HSPA5, ACVR1, C1orf52, SERPINA12, SUPT7L, NCKAP5L, GCH1, CYP1B1,
HYDIN, G0S2, SERPINA9, INSIG1, SLC35G2, NPAS2, FOXF1, MCCC1, UNC5B, TULP3, ATF3, TIMP3, STX3, PSAT1, NAMPT, SQOR, ALDH1A3, HERPUD1, CLDND1, STC2, ZCCHC9, IL34, UGT2B7, CRHBP, GHITM,
CYP19A1, SNAI2, SSR1, MIURF, CMKLR1, ARMC9, DNAJB11, IL36G, CD200R1, TMEM200C, KRTAP2-3, LRRC55, C4BPB, SLAMF6, TMEM119, FLYWCH1, CLMP, ARVCF, GTPBP2, GOLGA6L7, TIPARP, KCNN3, SLC33A1, BCL2A1, PTGS2,
TMEM156, TFAP2A, PTPRN2, HBP1, PTPRH, CCNYL1, VILL, C6orf89, MYH3, RAB18, CSNK2A2, GDPD1, NUMB, SMIM29, SLC22A23, GPAT3, NUB1, NARS1, PPP2R5A, PRELID3B, LOC102724428, ODAD4, SESN2, PAPLN, GAK,
LACTB, GTF2H1, TMEM132E, SGPL1, DHX32, HSD17B4, MTHFD2L, SIRPA, DCAF4L2, RABL2B, SLC35F4, CCNJ, AIFM2, CALCOCO2, DDB1, CSRNP2, MOSPD1, MAFF, KDM6B, SLC20A1, TRMT6, SPRING1, ACER1, CFAP73, TRIB3,
COL5A3, PRDM12, MMP1, NGF, KLF5, SDC3, LMO4, GREM2, TNFSF14, CTSL, DUSP6, SNX2, SLC16A6, PINLYP, CYB5R4, IST1, PNRC1, CPOX, MMP7, DUSP8, INSYN2A, CCL20, SLC25A16, CCDC122, SERPINB2,
IARS1, MOK, AIM2, SLAMF7, UBE2D3, LIF, SERPIND1, ADAMTS18, LPXN, ETF1, SLAMF8, SYVN1, RFTN2, VAPA, TTC7B, VSNL1, TBC1D8, RHOB, PREX1, FICD, TTC8, SAV1, CDK20, TRA2A, UBLCP1,
CITED1, OSGIN2, ATP2A3, OLIG2, PDZD9, LHX5, ZFAND6, VPS33A, CES4A, CLEC3A, DYRK3, FUT6, PGAP4, HSPB3, FCRLB, INHBA, PLPP6, RMND5A, SMAD7, RAB38, TNFRSF1B, TMED2, VSIG2, LUM, ADORA2B,
ZNF345, SUSD6, MPZL1, EXT1, CD55, DPEP1, KRTAP1-5, GCLC, GPR15, HID1, RWDD2A, CTNNA1, SNRNP27, SPATA17, SLC9A3, PPP3CC, PPP1R13B, TARS1, PLA2G4A, ZNF175, RAB39B, SLC9A9, ACP7, ZKSCAN7, DDIT4,
CYB561A3, DNER, PKD2L1, CSGALNACT2, PAPSS1, PLEKHG5, ATP6V1H, CPT2, KRT13, KIF3C, STK10, NPY1R, AKR1B10, ZFAND5, PTGFRN, LONRF2, TMEM268, YPEL5, GATA6, CASTOR1, PNMA1, IRGQ, KRTAP4-2, SLC25A21, SEC14L2,
TMEM165, STK4, SGTB, ADAMTS7, RXFP2, SERPINB8, SPIRE1, JUN, GOLGA8T, MMP14, ABTB2, IFRD1, WIPI1, TVP23C-CDRT4, THBD, SPRY2, MIDN, TTC19, PMAIP1, MCF2L, PRSS22, MYO16, TUBE1, DEPTOR, TRIM54,
NKX3-1, FRMD1, MTHFD2, ACO1, NIPAL1, GPT2, AKAP17A, ANKRD42, LOC102724560, GREM1, THBS1, TSPYL2, DRC9, EVC2, IL6, ALOX15B, NFKBIZ, GPR158, ANKRD29, CCDC71L, TTC29, CXCL3, KCTD18, MTFR1, PDCD6,
KRT75, CXCL8, TRIM6-TRIM34, ACTR6, CSRNP1, CALCOCO1, MXD1, GCGR, EREG, IRAK2, IL11, DIRAS1, RND3, BTN2A1, UBE2Z, EWSR1, PTER, FCHSD1, SEMA4C, AP5B1, ICAM1, CPNE7, BCL11B, AMPD3, FAM43A,
TGIF1, NTN4, ALG2, GPR137B, ADAMTS5, ABI1, TERF2IP, ATP1B2, FER1L6, PITPNC1, SSR3, KDM4A, PGA4, SHISAL1, GOLGA8B, MROH1, IL1B, ARL8B, MRPS22, GARS1, TADA2B, STK24, NRBF2, GLUL, BMF,
BET1, DYNC1LI1, C1D, RPS6KA2, TPBG, TM4SF19, SRP19, SLC7A7, CHMP1B, EFL1, SPOCD1, DLX1, DNAJB9

Down-regulated or lower (623):
FAM78B, COL1A1, RBMS2, CLDN16, UBN1, NTNG2, PRR16, GABRA3, GRID1, MCM6, HJURP, CFB, LAYN, E2F1, ABCA3, C4orf46, TCF19, CENPQ, RGS4, WDR62, ANGPT1, DPF1, NEURL1B, GLIPR1, ACTN4,
CSPG4, CSE1L, CAV1, DHFR, MGME1, TK1, CDCA3, CYB5R5, PCDH18, NFIX, AURKA, NAP1L5, SYTL2, FARP1, CLEC3B, CMBL, PCLAF, PCDHB15, FBLN2, AQP9, FGFR1, LRIG1, CENPO, CENPA, RBMS3,
PPP2R3B, TMEM237, SIGLEC15, CHRDL1, PARP1, ADAMTS2, MASTL, TYMS, PITX2, PTN, SLC1A3, PENK, EPDR1, CDH24, GPNMB, DLGAP5, ARL6IP5, TACC3, SLC30A10, GPD1L, SACK1D, KIF4A, GALNT17, PRSS23, LMNB2,
CDH4, TMEM14A, DYNLL2, MTHFD1, ELF5, LYPD1, SLC29A1, RBBP8, IL16, NFIA, CYP17A1, TMEM132D, ATP1B1, FAM111B, EZH2, PARPBP, DTWD1, ACTL8, LTBP3, AMOTL2, MAGED1, SLC25A43, SEC14L5, KCNMB4, LMNB1,
TPM4, TONSL, CNN3, TREM1, SSBP2, PRIM1, SMAD6, SHMT1, EMP2, CCNB2, SDC1, WDR76, AUNIP, NETO2, E2F2, DDX11, PLXND1, MAPK10, SPAG5, COL13A1, TEX48, WDR49, ABCC3, OLFML3, EPHA2,
LHFPL6, DONSON, MCM7, GINS4, AGPAT3, PSRC1, LRATD1, ACSM3, FJX1, CCN5, VCAM1, EME1, SYT3, IFT122, CCBE1, PHF19, KIF23, PIMREG, PIF1, SUV39H1, DNMT1, IFIT1, ICOSLG, IGSF1, PBK,
TRABD2A, KANSL1, TFPI, ARHGEF40, AOX1, ACAP3, OIP5, TPX2, CDC25C, EEPD1, PRIM2, HSD11B1, TRIP13, KDELR3, IGFL3, CXCL14, KIF18B, ASF1B, TUBD1, RHBDL3, MINDY4, ESPL1, SKA1, MAPK9, MEST,
C1S, DKK3, CCDC80, BORA, LAMA4, HPRT1, TROAP, HELLS, ITGA7, PPP2R2B, LTBP4, SDC4, CCNA2, MTUS2, SLC38A4, ICMT, PPP3CA, CCNB1, GLMN, PSMC3IP, PTPRA, SOWAHB, RRAS2, ASB8, CENPP,
MANEAL, L1CAM, GBP2, MCM10, MAP7D2, EPB41L1, MCM5, NR4A2, KLF10, RACGAP1, ANK1, TES, MCM3, DDAH1, EZR, TNFAIP2, LPCAT1, POLE, RNF157, ADCY8, CDKN3, PARP9, HMMR, NUSAP1, SEPTIN4,
TTC7A, MOXD1, SPDL1, RASSF4, FZD1, FANCA, KIF24, CSTF2T, HLA-DQA1, SLC8A1, RUMY2, FEN1, CDC6, HNMT, NREP, TGFB3, MELK, CDK18, CLSPN, DSN1, ADAMTSL4, MAP3K7CL, CFAP45, EVA1A, RFC4,
UBTF, GOLM1, TMED7-TICAM2, GM2A, SPIDR, SKIDA1, ARHGAP33, CTAGE6, RRM1, ASTN2, CHEK2, RSPO3, STON2, CADPS, SRPX, IGFBP5, COL15A1, ACTG1, FCGR2A, MTUS1, FBXL7, RASSF1, SLC16A2, SOCS3, MICALL2,
CRTAP, LYPD6, TIMELESS, GALNT2, IER5, CTNNAL1, MFAP4, VWA5A, KCNS3, MATN2, GGCX, SERPINE2, GARNL3, CDC20, POTEI, ELAPOR1, ORC6, LRRN4CL, RDH5, GMDS, ECT2L, ID3, WWC1, ITGA3, ST3GAL6,
TPM1, GDF6, PRR5L, ZWINT, TMT1A, MXD3, PML, FANCC, CD24, CAVIN1, DNAJC9, PRMT6, HSPA2, NEK2, MAGED4, COL1A2, TMEM97, PCYOX1L, LXN, SLC16A5, DSCC1, RRP8, APLN, VGLL2, EFEMP1,
BUB1, H4C15, BIRC5, CCR1, COA1, STK17A, KIRREL3, VIT, TSPAN9, MSH5, SMIM10, NCAPH, COPG2, HTR2A, MAP2K6, NEIL3, TIMP2, FASN, CDCA5, MYO18B, PFN2, LFNG, AURKB, PIEZO1, AGRN,
RARRES1, PRC1, TDP1, ATP8B3, SYNPO, CAMK2A, UBR7, ODF2, SGO1, NCAPG, NUDT11, PKMYT1, CDH11, ERLIN1, PPP1R3E, HID1, PRAG1, GALNT18, GCFC2, KIF2C, FANCD2, UBE2T, HACD3, PKIA, DIRAS3,
CAPN2, ENPP2, ZNF692, SPARC, SPATA31A5, VSIR, RAPGEF3, CASP6, CCN3, SEMA6B, RAP1GAP2, UHRF1, CYP24A1, PLEKHG4, WNT3, C1R, HLA-DOA, NUP93, LRRFIP2, KANK2, DTL, CHST1, DCLRE1B, PIK3IP1, KPNA2,
LCTL, PLK1, NDP, COL3A1, CEP55, DBF4B, STAC, LRIG3, ANKRD13B, GSTM2, TMEM108, JAM2, PADI3, ADRB1, DOCK2, SCG2, POLA2, KANK1, SPATS1, AMBP, PLCE1, TTK, APOH, CNN2, FANCI,
GINS2, MYL1, CDK2, CDCA7, CBX1, CENPU, HNRNPF, CHAF1B, CTNNA2, LARGE1, PAMR1, SLC25A15, DUT, IQGAP3, ATP23, CEP85, PPRC1, SUMO4, STAMBPL1, MCM4, PYROXD2, NME1-NME2, MCAM, CENPN, HHIPL2,
JPT2, FKBP9, SEMA3B, EXT2, GMNN, WDR1, DHCR24, MYBL2, KCNH1, PAQR4, STXBP6, MAPRE2, VOPP1, APOBEC3B, CCDC102B, TGM5, GLG1, RAD54L, FILIP1L, SIRPB2, CHRNA5, SYTL5, ALDH9A1, LAMA2, AXL,
KIF20A, MATCAP1, MAFB, MAD2L1, POLR1A, ACSM5, RMI2, TFDP1, KNSTRN, COL16A1, CDCA7L, FARSB, SLC19A1, POLR1E, REXO5, KIF22, TPGS2, CCDC138, CHTF18, CHI3L2, FKBP7, CDC25B, ABCA8, CDCA8, MMP3,
TUBA1B, DLX5, PERM1, FOXM1, CDC25A, ALAD, KAZN, SPC25, CDHR3, KRT80, LOXL4, CLSTN2, LIMA1, E2F8, SKA3, GNAZ, KCNS1, SCARA3, CFH, NR2F1, SKA2, F2RL2, PCDHB14, SPTSSA, ARHGEF39,
ST6GALNAC5, ZFP36L1, MYH15, GASK1B, LMCD1, C21orf58, LOXL1, OLFML2A, SAPCD2, FRMD5, FOXG1, ELMO1, SH3BGRL, NUP85, SLC6A5, TM7SF3, NASP, FADS2, EXO1, NDC80, SGCD, DNAI3, YWHAH, TSPAN18, FBXO5,
CCN2, CDK1, ILDR2, CCDC77, NCAPD2, GRIP2, PRPF4, RNF145, RRM2, TMEM106C, FBXO39, POLE2, CENPK, ID1, CHAF1A, CDHR4, FGF7, KIFC1, CDC45, PKIB, KCNJ2, MAP3K6, HMGB2, PROM2, HPSE,
NES, QTGAL, DNAJB4, SPEG, DKK1, TBX2, P4HA2, TMOD1, ACTA2, CEBPE, THBS3, ARL6IP1, RNF112, WBP11, DPYSL3, HMGB3, INKA2, GNA12, VAV2, PCNA, SORD, TNS2, ATRIP, NCAPD3, PTX3,
RIN2, GNG2, NUF2, TGFBI, CFI, GTSE1, COL14A1, NECTIN1, AMPH, UCN2, SRPX2, CD83, PROC, ZNF367, RFC5, OSBPL10, DENND2A, HASPIN, PTGDS, KLF17, SAAL1, CCNF, PLK2

Study: GSE183606
